CPC012 MCF7 6H-t5212475-10.0
Homo sapiens, Enrichr library LINCS L1000 Chem Pert

Set type: genes differentially expressed after treatment with a drug or compound
Resource: https://clue.io/

Up-regulated or higher (11):
AGRN, ANKRD12, CD81, CDC14B, CLN3, CLU, ISL1, KHDRBS3, MIA2, PTK2B, RARB

Down-regulated or lower (7):
- ARID4A (AT-rich interaction domain 4A)
- BCAR3 (BCAR3 adaptor protein, NSP family member)
- HNRNPH2 (heterogeneous nuclear ribonucleoprotein H2)
- IGHM (immunoglobulin heavy constant mu)
- IMPG1 (interphotoreceptor matrix proteoglycan 1)
- NRIP1 (nuclear receptor interacting protein 1)
- TMEM97 (transmembrane protein 97)
